# Penicillamine-100 mg/kg in Water-Rat-Liver-5d

Organism: Rattus norvegicus
Source: Enrichr library DrugMatrix
Set type: genes differentially expressed in rat or human cells and tissues after a compound
Resource: https://ntp.niehs.nih.gov/drugmatrix/

Up-regulated or higher (311):
Nudt7, C2, Hmgb1, Zeb1, Mrps7, Sephs2, Dcxr, Stard7, Mphosph8, Zfp638, Dnaja2, Sdhd, Fth1, Adora3, Pon2, Rps7-ps20, Arg1, Slc6a13, Pacc1, Cpt1a, Ltap1, Churc1, Uba2, Dync1i2, Dynll2,
Lamtor2, Mogs, Erap1, Ccl6, LOC679725, Dhdds, Nnt, Nap1l4, Man1a1, Pdcd6ip, Atp5f1a, Btf3, Cth, Ppfibp1, Chpt1, Ctla2a, Pgam1, Glrx3, Icam1, Rpl6, Elp2, Emc3, Mrpl21, Acat1, Pon1,
Aadat, Mrps23, Cdv3l1, Ivns1abp, Rps20, C13h1orf115, Mtss1, Acadm, G3bp2, Atp5mc1, Nit2, Serpina3c, Ptcd3, Glyatl2, Tmem183a, Rnf130, Cept1, Reep6, Sdcbp, Tmem14c, Pcbp1, Rpl35a, Txn1, Memo1, Nipsnap3a,
Decr1, Cfi, Cks1b, Mdh2, Yipf1, Gamt, Nek7, Ubl3, Ran, Capn6, Apoa2, Tgoln2, Akr1d1, Sccpdh, Cyp3a18, Pfdn1, Emc2, Suclg1, Cdh17, Mrps35, Arl8b, Adhfe1, Cd14, Ppa1, Selenof,
HSD3B, Rab5if, Tceal8, Mrpl43, Rps6, Rps11, C1qbp, Glul, Selenoh, Mrpl41, Selenop, Akr7a3, Mrpl16, Rida, Ankrd13c, Fcf1, Tmem135, Psme1, Trappc5, Plpp5, Gstt3, Myo1b, Hao2, Uqcrc2, Uba3,
Apoa5, Gckr, Atp6v0b, Timm23, Mat2b, Commd5, Cyp1a2, Skap2, Retreg1, Sorbs1, Ccl22, Scp2, Eef1b2, Mpc1, Plpbp, Krcc1, Dhtkd1, Serpina7, Rbbp7, Cp, Tsen34, Vps29, Cyp3a23-3a1, Rps17, Ang,
Park7, Ybx3, Acaa2, Gtf2h5, Naxd, Aadac, Snx2, Pdcd6, Mrpl15, Clpx, LOC494529, Atp6v1f, Akap4, Ppp1cb, Fmo3, Bfar, Exosc5, Dstn, Tbca, Mrps28, Dnpep, RGD1564906, Ctsf, Vdac2, Ugt2b15,
Farsb, Ahcy, Tmem50a, Ndufs6, Nqo1, Snrnp27, Pnp, Pah, Tmem147, Rnps1, Itih4, Cfap20, Fmo5, Slc30a9, Osgin1, Ndufs2, Rpl23, Psmb4, Tfam, Hp, Pxmp2, Akr1c14, Mgst1, Proc, Serpina10,
Nlgn2, G6pc1, Ugdh, Serpina3n, Cstb, Prdx1, Sec11c, Actr10, Sdf4, C4bpb, Tmem205, G0s2, Kank1, Rcl1, Msrb1, Hdip1, C1galt1c1, As3mt, Cdo1, Ddc, Mrfap1, Babam2, Glod5, Cmbl, Grpel1,
Smim14, Phb2, Prelid1, C5l1, Pfdn5, Hacl1, Nop10, Gchfr, Zfand6, Rps19, Use1, Crot, Srd5a2, Cisd1, Hadh, Clta, Uqcrh, Mrpl28, Sod1, Ephx1, Tars1, Txnip, Vdac3, Mrpl53, Vmp1,
Rps5, Cib1, Gdf15, Ccs, Pold4, Shfl, Atp5mc3, Rexo2, Golga7, Psat1, Bnip3l, Zc3h15-ps3, Rps8, Lyplal1, LOC366772, Pianp, Higd2a, Echdc2, Skic8, Gsta3, Hadhb, Rnase4, Eif2s2, Mrps30, Chmp5,
Nudt4, Ndufb11, Mrps33, Brk1, Hnrnpm, Bri3, Atp5f1c, Timm10, Polr2f, Rexo4, Havcr1, Fbxo9, Mtx2, Rarres2, Ei24, Ldhal1, Cops6, Ufsp2, Ppcs, Irf9, Ciao2b, Lypla2, Cyp2c22, Pcca, Insig2,
Sds, Sqor, Smim26, Atp5mf, Stmp1, HIAT1, Pop5, Lgals8, Gbe1, Sdhb, Auh

Down-regulated or lower (289):
Klf9, Stac3, Nedd8, Asic3, Mvk, Tmed2, Dpp4, Psme4, Isca2, Atp2b1, Cyp2e1, F10, Grhpr, Urah, Gck, Vamp4, Vps51, Sar1b, Amacr, Araf, Acads, Rai14, Tuba1b, Hrg, Kcna2,
Wfdc2, Prph, Psma4, Gnmt, Tmem176a, Trnt1, Mpp1, Enpp2, Otc, Myh9, Cox5a, Lsr, Fasn, Snrnp25, Rnf10, Pnrc1, Gstm1, Apoc1, Tpsb2, Mat1a, Arf5, Hspa8, Asgr2, Phlda3, Cebpa,
Nsdhl, Cdh1, Ldha, Ctsl, Azgp1, Pabir1, LOC685548, Fabp7, Cideb, Tnf, Acadvl, Chd4, Nr1h3, Plau, Puf60, Dgat2, Bsg, Map2k5, Crem, Cd302, Slc22a18, Wbp1l, Nherf1, Itpa, Serpina3m,
Mst1, Acyp1, Ube2b, Alcam, Ces1c, Lcat, Rps15, Lrpap1, Pdia3, Gdi2, Manf, Ndufb10, Katnbl1, Mtarc2, Ddx6, Igfbp3, Pkdcc, Polr2i, RT1-Da, C9, Serping1, Plpp3, Alad, Ubqln1, Tst,
Canx, Adra2b, Hal, Dohh, Creld2, C4bpa, Pbld1, Stard10, LOC100125365, Spon2, Slc34a2, Cyp4f6, Adipor2, Aspg, Slc22a7, Slpi, Gsta2, Arl1, Psmb3, Shmt2, Tsku, Pgk1, Vtn, Baat, Cyp2c6,
Mgat1, Htra1, Cyp2a2, Gda, Smco4, Apoa1, Alb, Kdelr1, Ca3, RGD1565889, Srd5a1, Ctsc, Prdx4, Capn15, Pmvk, Rpl29, Smad5, Sdf2l1, Creg1, Spcs3, Amfr, Lamp2, Slc25a25, Sult2a1, Sert1,
Fgb, RGD1309362, Erp29, Tmem97, Uso1, Cyb5a, Psmd11, Tubb4b, Naxe, Nrep, Tsc22d1, Cdip1, Srsf5, Ttn, Spp2, P4hb, Ibsp, Zfp36l1, Adh1c, Slc25a10, Tat, Lamp1, Cyp51, Sars1, Abhd14b,
Sult1a1, Ybx1, Hprt1, Cyp2c11, Abcb11, Mvd, Tmbim6, Fads1, Aldh3a2, Ghdc, Tollip, Rpl39, Hsd17b6, Apoe, Mgat3, Mrps5, Fetub, Pccb, Rbm8a, Kmt2b, Plg, Snw1, Ncl-ps1, Fbp1, Furin,
Fabp1, Hspb8, Nptxr, Arap1, Ppp1r3c, Acta2, Eif2s1, Pgap6, Col18a1, Abtb2, Slc27a2, Stat2, Prodh2, Serp1, Comt, Uox, LOC120101643, Gadd45a, Rpl10a, Rps3a, RGD1565157, Cyp7a1, Ppp1cc, Hmga2, Khk,
Cavin3, Ivd, Sparc, Eef2, Pecr, Slc7a9, Csrp1, Tln2, Acaa1b, Pdia4, Acsl1, Enpep, C3, Lrp1, Ccng1, Mrpl18, Perp, Rdh11, Pck1, Rrp7a, Msmo1, Acadl, Fads2, Sult1e1, C1qa,
Fbxw5, C9h2orf69, Smpd1, Cr1l, Itih3, Dnajc3, Sdc2, Pttg1ip, Stt3b, Lman1, Cpq, Zfp469, Mpst, Eci3, Psmb7, Pigr, Abcc6, Retsat, Tpt1, Sptbn1, Pklr, Myd88, Plk2, Acly, Nit1,
Abcf1, Fcgrt, Adtrp, Mgmt, Flna, Helz2, Anapc2, Asgr1, Dus1l, Ctdsp1, Ppif, Cpn1, Cops9, Pitpnb
